Organism: Homo sapiens
Source: Enrichr library Sciplex Drug Perturbation Signatures 2025
Set type: genes differentially expressed after treatment with a drug or compound
Resource: https://jaspar.elixir.no/

Up-regulated or higher (499):
ARPC1B, KCNQ5, IGF2BP2, RTN3, NR2F2, NACA, GM2A, POLR1F, TNIK, TUFM, RBM4, MUSK, NCAM2, RPL12, NUCKS1, SASH1, PEAK1, UBAP2L, AMMECR1, CLCN6, RPL32, RUVBL2, PPP1R9B, ZSWIM6, PLEKHA4,
SLC44A5, PPM1H, TAF7, SLC38A10, DCAKD, SIK3, MYB, DNA2, IKZF1, GBE1, FAT1, SERINC3, RPL8, KANSL1, TPI1, DSG2, ACAD9, EP300, RPS14, USP34, LSM14A, WDPCP, DROSHA, SMURF1, ACOD1,
VAPA, RAB31, TLN1, GYPC, MED13L, FAF2, WDR4, COIL, OSTC, MACF1, DENND5A, ACER3, RALGAPB, ASCC3, TMEM192, SENP6, SEMA4B, ATL2, RBM39, PHF12, ZC3H15, TFB1M, SORCS1, TPR, RNASET2,
CDK5RAP2, TRAM1, ZFR, RALA, RNF24, TPT1, PTPRJ, TRANK1, DYM, PLAGL1, ATP5MG, RHOH, MACROH2A1, KCNH2, SMAD6, DNAJC1, RPL4, HUWE1, MRPL41, TADA3, DCP1A, ATG14, GATAD2B, CALR, SFTPA2,
ANAPC16, TALDO1, MKI67, BRD3, PLEKHM3, ACOT7, AKAP9, HSPA5, LEMD3, RNF216, ITPR1, CA8, HAUS2, GMNN, BTAF1, RPL23A, EIF3A, SPRED1, CENPF, LTBP1, TACC1, ATP9B, WT1, YIPF5, TUSC3,
TRMT2B, UBE2L3, CMC1, ADGRB3, TM9SF4, CD53, P4HB, EPOR, RPL13A, UROD, DTNBP1, G3BP1, SLC25A21, TPMT, PTPRC, MFSD12, FAM174B, RPS6, SCAF1, MAD1L1, MED15, ATP1B3, RAI14, RPL28, OPHN1,
CRLS1, TTBK2, TMEM94, HNRNPK, SORT1, PLP2, PRKCSH, PCDH9, SPAG9, GFPT1, AHNAK, AKNA, HIVEP1, PRKAR2A, TRPM7, MEF2A, UBE3A, H2BC11, HMGCR, XKR3, INPP5F, AQR, MYO18B, STX2, DDX39B,
ABCA3, GPATCH8, RPS23, TONSL, RPS16, FCHSD2, LARP7, SHCBP1, FANCI, MAN2A1, KAZN, NUDC, LRIG2, COX4I1, ZBTB35, SWI5, SLC25A5, CANX, PPIL4, UBE2R2, STK38L, CEP135, RNF149, ACTN4, MLLT10,
MAP1B, PFKFB4, IMMP2L, IQSEC1, ADAMTS14, RAB8B, EIF4G3, AFG2A, SLF1, FAM193A, IST1, CIP2A, CDT1, CDH12, NLK, DOCK2, CORIN, RCL1, RBL1, LTBP4, MRPL37, COL26A1, TUBB, PTPN1, EIF4G1,
IQGAP1, ANKIB1, CLASP2, ENO1, STK24, GPC5, LRIF1, YES1, BMAL2, RPL19, MFGE8, AHCYL2, COA1, SSR4, ZNF609, ZBTB20, MTERF1, STRBP, GMEB1, MITF, CREBBP, TMED9, UBC, GTF2IRD1, PTGES2,
SLC25A23, THOC2, ORAI2, PRKAR2B, DGCR8, FGF13, ATP2B1, SOAT1, TFR2, ATAD5, ZNF254, KIF13B, GOLGA2, PTH2R, ANKRD27, ZNF43, SLC29A1, PACSIN2, TMPO, DLG1, CKAP2L, BAZ2A, RNF130, RHAG, ABHD3,
AFTPH, GNPTAB, WDHD1, GAB3, NSUN4, ASXL2, RESF1, CIAO2A, MBNL1, PKN2, FTL, PLEKHA5, NFATC2IP, SPC24, RPS17, INTS1, SIL1, STXBP5, PAN3, EPHB4, ANP32B, IGF2BP1, MYL6, UIMC1, RABGGTB,
STRN, CLIC1, TMED8, SRSF4, MGAT5, BAG6, ATF5, KMT2A, NIPA1, EPHB6, ATP2B4, BRAF, SLC35E1, CLSPN, VKORC1L1, TUT7, CD47, PCNX4, RPTOR, B2M, HSP90B1, DNAJB14, SMG7, PIK3C2A, COPE,
NFRKB, HOXB3, CHD6, TRIM56, AFF1, KMT2B, COP1, TRIM28, ZFC3H1, NSD3, PAFAH1B2, AURKAIP1, UBR3, RERG, ZDHHC14, RPS19, VPS13D, RACK1, CUX1, SETD2, CNOT2, TPM4, UBE2B, STAT5A, TRMT11,
BLVRB, CMIP, NETO2, NFE2L1, MITD1, TADA2A, GSE1, ELOF1, CTSB, ZBTB40, TRA2A, CTSD, WAC, GMPR, MICU2, NIBAN1, FRMD8, LEPROT, PRELID2, FBXO11, DAG1, FNBP4, OTUD5, EPC1, COPZ1,
AIG1, MTDH, EYA3, ABCB10, CAMTA1, CCT4, RPSA, GATAD1, ASPM, RPLP0, LMNA, HBG1, TBK1, DHRS3, GFOD1, SMIM8, XPO5, ENOSF1, CBR4, ZCCHC7, RPN1, MTHFD1, TACC3, DHX9, EHBP1,
PPIB, SP3, PMEPA1, RPS20, NLN, HDLBP, COG5, CHCHD3, IPO9, DENND5B, MAN1A1, RPL27A, ERC1, FNBP1, SPATS2, RPS8, TXN2, ZNF407, BRD4, FXYD5, TMCO1, TOMM40, BRCA1, PTOV1, DOT1L,
ELL2, VPS13A, DHCR24, HECTD4, SFXN4, MPZL1, SNX1, SMG1, USP14, BTK, LARP1, SMARCC2, RTN4, PPP4R3B, METAP1, CIRSR, ZNF440, MINK1, TGFBR3, IQGAP2, DCAF16, HYOU1, GABRG3, KLF3, PCSK6,
SASS6, RPLP1, TRAK1, COX6A1, EZR, ATF7IP2, LAPTM5, UBAC1, ZDHHC13, NUCB2, AGFG1, FLNA, ATAD3A, DDX56, CDK6, LOC112694756, GPN2, TNFRSF1B, CHST11, TAF1, NCAPD2, TASOR2, ARHGAP11B, CBX3, CSNK1A1,
SPIDR, DMD, CHLSN, PRRC2C, CEP350, BICD1, KRT10, RAPGEF1, DEK, TRAPPC12, FAM120B, UCK2, GANAB, LCOR, PGRMC2, POFUT4, EPRS1, MYADM, GRB10, GAPDH, NPC1, MTIF2, TMBIM6, R3HDM2

Down-regulated or lower (498):
AAK1, ABCC4, ABHD2, ABL1, ACAP2, ACTR3C, ADAM10, ADAMTS3, ADGRE2, AGPAT5, AHCYL1, AHDC1, AK1, AKAP8L, AKIRIN1, AKR1A1, ALDH1A2, ANAPC5, ANK3, ANKRD17, ANTXR2, AP3B1, ARHGAP18, ARHGAP21, ARHGAP6,
ARID1A, ARID1B, ARID2, ARPC5, ASAP1, ASF1B, ASH1L, ASPH, ATAD2B, ATP2A2, ATP5F1B, ATXN2, BAZ2B, BCOR, BIRC6, BRIP1, BZW2, CALU, CAMKMT, CARS1, CBL, CCAR1, CCDC12, CCDC137, CCDC57,
CCDC91, CCND3, CCNL2, CCNY, CCT6A, CD2AP, CD58, CDC123, CDC42BPA, CDC45, CDC7, CDK12, CDYL, CELF1, CENPE, CHD1, CHD9, CHORDC1, CKAP5, CLASP1, CLCN3, CLIP1, CLPTM1, CLTCL1, COMMD1,
COPS2, CPEB4, CREM, CRKL, CRTC3, CSNK1D, CSNK2A2, CSTF3, CSTPP1, CTDSPL, CTDSPL2, CTNNA1, CTNNB1, CTNNBL1, CTPS1, CUL4A, CYFIP1, CYRIB, DBT, DCLRE1C, DENND1B, DESI2, DGKD, DIAPH1, DIP2B,
DNAH14, DNAJC2, DNMT1, DNPEP, DOCK11, DOCK8, DOCK9, DPM1, DTL, DYRK1A, EDARADD, EEF2K, EHMT1, EIF2B3, EIF4E, EIF4G2, EIF5B, ELOVL5, EMC3, EMP3, ENSA, EPS15, ERBIN, ERCC8, ERI1,
ESD, EXT1, FAF1, FAM133B, FANCL, FBXL20, FDPS, FER, FHIT, FKBP5, FNDC3A, FOXJ3, FOXN2, FUS, GAB2, GABRE, GALNT2, GAPVD1, GART, GATAD2A, GCN1, GDA, GGA2, GIGYF2, GK5,
GNAI3, GOLPH3L, GPATCH2L, GPHN, GRB2, GSPT1, GSTCD, GTF2H1, GYS1, H2BC15, H2BC5, HBS1L, HDAC1, HDAC8, HERC4, HID1, HIRA, HLTF, HMBOX1, HNRNPF, HNRNPLL, HNRNPR, HNRNPU, HOMER1, HOMER2,
HOOK3, HPCAL1, HSP90AA1, HSPB1, IFT25, IGF1R, IPO7, JAK1, JMJD1C, KCMF1, KCTD11, KCTD3, KDM5B, KIF20B, KIF21A, KIFC3, KMT2C, KPNA4, KRIT1, KRT19, KRT8, KTN1, LAMP2, LAS1L, LDLR,
LEF1, LRP12, LRP8, LRRC8B, LSG1, LSM5, MAP2K2, MAP3K20, MAP4, MAP4K4, MAPK6, MAPK8IP3, MARCHF3, MARCHF7, MBD5, MCPH1, MCU, MDN1, MECP2, MED12, MED13, MED14, MEIS2, METTL16, MICAL2,
MICAL3, MLEC, MLXIP, MPHOSPH10, MPHOSPH9, MRTFA, MTCH2, MTF2, MTFR1, MTHFD1L, MTR, MYO1D, NAA15, NACC2, NADK, NAMPT, NAP1L4, NAPEPLD, NASP, NCALD, NCKAP1, NCOA3, NDC1, NDUFAF6, NDUFS4,
NEB, NF1, NFAT5, NFIA, NFYC, NMD3, NPTN, NRDC, NSD2, NSMCE2, NT5DC3, NUFIP2, NUP107, NUP153, NUP210, NUP98, OCIAD1, P2RX1, PACS1, PAFAH1B1, PAIP2, PARVB, PCDHB16, PDLIM5, PDSS2,
PDXK, PHF20, PHIP, PICALM, PIGU, PIK3CB, PLCL1, PLD3, PLEKHB2, POLE, POM121C, POT1, PPA1, PPIG, PPIL2, PPM1E, PPME1, PPP1CA, PPP1R12A, PPP2R5A, PPP2R5C, PPP6R2, PPP6R3, PRAME, PREX1,
PRKACB, PRKCA, PRKCB, PRKDC, PRPF40A, PSMA1, PSMA4, PSMD14, PSPC1, PTBP3, PTK2, PTP4A2, PTPN11, PTPN12, PTPN7, PUS7, QKI, QPRT, R3HDM1, RAB1A, RAB3GAP2, RABGAP1L, RAD9A, RAP1GDS1, RARS2,
RASSF3, RBM33, RBM41, RC3H1, RCC1, RDX, REPS1, RETREG3, RFWD3, RFX3, RHEB, RHOT1, RIPOR3, RLF, RMND1, RNF111, RNF115, RNF168, RO60, ROCK1, ROCK2, RORA, RPAP2, RPL15, RPL29,
RPL38, RPL5, RPL6, RPS2, RPS28, SACK1A, SAFB, SAMSN1, SBF2, SCAF4, SCAF8, SCARB1, SCN9A, SEC14L1, SELENOI, SEPTIN9, SETD5, SFXN1, SFXN5, SH2B3, SHLD2, SIPA1L1, SIPA1L3, SLA2, SLC20A2,
SLC25A13, SLC2A13, SLC33A1, SLC35D4, SLC39A11, SLC5A3, SLC6A6, SLC7A11, SLC7A6, SLC9A1, SLCO2B1, SLMAP, SMAD3, SMAP2, SMARCC1, SMC4, SMYD3, SNAP23, SNAP29, SND1, SNX29, SNX9, SOS1, SOX6, SPAST,
SPOP, SPTLC2, SQLE, SREBF1, ST3GAL3, STAT5B, STRN3, SUGP2, SUMF1, SUMF2, SUPT3H, TAF15, TAF1D, TAF3, TAF4B, TAOK1, TAPBP, TBC1D14, TBCE, TBL1X, TBL1XR1, TCAIM, TCF25, TFCP2, TGFB1,
TIMP1, TMEM127, TMEM181, TMEM39B, TMEM87A, TNRC18, TNRC6A, TOMM20, TOP3A, TRAPPC9, TRIM24, TRIP12, TRPC4AP, TTC17, TTC28, TTC7B, TTL, TTLL10, TUBD1, TUBGCP5, TUT4, TXNRD1, TYW1B, UBA6, UBAP2,
UBE2D3, UBE2G1, UBE2Z, UBE3C, UBE3D, UBR1, UBR5, UBXN2A, UBXN7, URB1, USO1, USP25, USP6NL, USP7, USP8, UTP20, UTP6, UTRN, UVRAG, VCL, VMP1, VPS13B, VPS13C, VPS26A, VPS53,
WDR44, WDR7, WDR89, WIPF2, XRCC2, YARS1, YIF1B, YME1L1, YWHAZ, ZC3H4, ZC3HAV1, ZC3HC1, ZEB2, ZFAND3, ZFYVE16, ZMYM1, ZMYND8, ZNF207, ZNF292, ZNF33A, ZNF638, ZNF718, ZNF800

Gene list: K562 TUBASTATIN A HCL 1ΜM 24H
